# Doxycycline (monohydrate)_SW480

Organism: Homo sapiens
Source: Harmonizome dataset Tahoe Therapeutics Tahoe 100M Perturbation Atlas
Set type: drug perturbation
Association: gene-drug perturbation associations by differential expression of gene following drug perturbation
Measurement: gene expression by RNA-seq

Doxycycline (monohydrate) perturbation in SW480 cell line (Tahoe Therapeutics)

Increased expression (100):
- INTS6 (integrator complex subunit 6)
- ASPH (aspartate beta-hydroxylase)
- KDM6A (lysine demethylase 6A)
- GBE1 (1,4-alpha-glucan branching enzyme 1)
- OGT (O-linked N-acetylglucosamine (GlcNAc) transferase)
- RCOR1 (REST corepressor 1)
- EEF1A1 (eukaryotic translation elongation factor 1 alpha 1)
- PLEC (plectin)
- SDK1 (sidekick cell adhesion molecule 1)
- HIVEP2 (HIVEP zinc finger 2)
- SLC5A3 (solute carrier family 5 member 3)
- ZSWIM6 (zinc finger SWIM-type containing 6)
- SLC2A1 (solute carrier family 2 member 1)
- TBL1XR1 (TBL1X/Y related 1)
- NUP58 (nucleoporin 58)
- HSPA8 (heat shock protein family A (Hsp70) member 8)
- ROBO2 (roundabout guidance receptor 2)
- MSN (moesin)
- SAMD4A (sterile alpha motif domain containing 4A)
- ADAM17 (ADAM metallopeptidase domain 17)
- HSD17B12 (hydroxysteroid 17-beta dehydrogenase 12)
- HPCAL1 (hippocalcin like 1)
- HSPH1 (heat shock protein family H (Hsp110) member 1)
- UBAP2 (ubiquitin associated protein 2)
- ANO1 (anoctamin 1)
- FHIP1A (FHF complex subunit HOOK interacting protein 1A)
- PPP6R3 (protein phosphatase 6 regulatory subunit 3)
- CLSTN2 (calsyntenin 2)
- NCAPG2 (non-SMC condensin II complex subunit G2)
- ABTB2 (ankyrin repeat and BTB domain containing 2)
- WAC (WW domain containing adaptor with coiled-coil)
- NCKAP1 (NCK associated protein 1)
- NPTN (neuroplastin)
- SFPQ (splicing factor proline and glutamine rich)
- ITPR3 (inositol 1,4,5-trisphosphate receptor type 3)
- PTPRJ (protein tyrosine phosphatase receptor type J)
- NAV2 (neuron navigator 2)
- PHC3 (polyhomeotic homolog 3)
- RABGGTB (Rab geranylgeranyltransferase subunit beta)
- HUWE1 (HECT, UBA and WWE domain containing E3 ubiquitin protein ligase 1)
- EZH2 (enhancer of zeste 2 polycomb repressive complex 2 subunit)
- VCL (vinculin)
- GULP1 (GULP PTB domain containing engulfment adaptor 1)
- FTH1 (ferritin heavy chain 1)
- CNOT1 (CCR4-NOT transcription complex subunit 1)
- FAT1 (FAT atypical cadherin 1)
- MRTFA (myocardin related transcription factor A)
- TBC1D4 (TBC1 domain family member 4)
- DYRK1A (dual specificity tyrosine phosphorylation regulated kinase 1A)
- FLNA (filamin A)
- BCAR3 (BCAR3 adaptor protein, NSP family member)
- CACNB4 (calcium voltage-gated channel auxiliary subunit beta 4)
- ATP1B3 (ATPase Na+/K+ transporting subunit beta 3)
- UBA6 (ubiquitin like modifier activating enzyme 6)
- CD44 (CD44 molecule (IN blood group))
- ABHD3 (abhydrolase domain containing 3, phospholipase)
- RPL3 (ribosomal protein L3)
- SLMAP (sarcolemma associated protein)
- EGFR (epidermal growth factor receptor)
- SMAD3 (SMAD family member 3)
- ZMIZ1 (zinc finger MIZ-type containing 1)
- MYO5B (myosin VB)
- INPP5A (inositol polyphosphate-5-phosphatase A)
- PDLIM5 (PDZ and LIM domain 5)
- ELK4 (ETS transcription factor ELK4)
- TEAD1 (TEA domain transcription factor 1)
- PRKCA (protein kinase C alpha)
- FAR1 (fatty acyl-CoA reductase 1)
- ARRDC3 (arrestin domain containing 3)
- MPZL2 (myelin protein zero like 2)
- NPLOC4 (NPL4 homolog, ubiquitin recognition factor)
- ZNF704 (zinc finger protein 704)
- FOSL2 (FOS like 2, AP-1 transcription factor subunit)
- SMG1 (SMG1 nonsense mediated mRNA decay associated PI3K related kinase)
- PSME4 (proteasome activator subunit 4)
- RTN4 (reticulon 4)
- ZEB1 (zinc finger E-box binding homeobox 1)
- CHST11 (carbohydrate sulfotransferase 11)
- DNAJC15 (DnaJ heat shock protein family (Hsp40) member C15)
- UBE2G2 (ubiquitin conjugating enzyme E2 G2)
- FGD4 (FYVE, RhoGEF and PH domain containing 4)
- TARDBP (TAR DNA binding protein)
- FNIP1 (folliculin interacting protein 1)
- MBNL1 (muscleblind like splicing regulator 1)
- TENT4A (terminal nucleotidyltransferase 4A)
- IL1RAPL1 (interleukin 1 receptor accessory protein like 1)
- GPRC5A (G protein-coupled receptor class C group 5 member A)
- SCAF4 (SR-related CTD associated factor 4)
- SNX29 (sorting nexin 29)
- SORBS1 (sorbin and SH3 domain containing 1)
- SLCO4A1 (solute carrier organic anion transporter family member 4A1)
- WDR20 (WD repeat domain 20)
- IL40 (interleukin 40)
- RCC1 (regulator of chromosome condensation 1)
- DIAPH1 (diaphanous related formin 1)
- UBE2E2 (ubiquitin conjugating enzyme E2 E2)
- RYBP (RING1 and YY1 binding protein)
- OGDH (oxoglutarate dehydrogenase)
- UBXN7 (UBX domain protein 7)
- LAMA5 (laminin subunit alpha 5)

Decreased expression (100):
NKD1, GAPDH, TMSB10, RPS6, PABPC1, HSP90B1, KRT18, PTMA, AKAP12, PDE4D, MAML2, SYT1, PGK1, RPL35A, VIM, ACTG1, ENO1, SEMA3A, RPS3, RPLP1, HSPA5, CDK6, RPS19, EIF1, ROBO1,
CANX, RPL19, TPT1, CDH13, DST, THOC2, RPL11, PPFIBP1, RPS8, RPL26, HSPD1, MT2A, ZMYND8, AKAP9, OXR1, RPS24, LOC102724023, H1-0, TMSB4X, RPLP2, MYCBP2, KIZ, RPS27A, RPL12, ZBTB20,
BPTF, RUNX1, RPL23, GCC2, SLC38A1, TTC3, HSP90AB1, TOP2A, PROX1, RPL32, TMEM123, RPL36A, RPS13, RPL31, PRRC2C, YWHAB, IARS1, RPS21, KPNB1, RPL5, ATRX, RPLP0, RPL7A, SOX4, PCLO,
RACK1, RPS11, RBM25, TPI1, PERP, LDHA, RPL37, LIMS1, RPS23, SPATA13, MACC1, KHDRBS1, EIF4A1, RPL8, MTHFD1L, MORF4L2, PIBF1, DUSP6, RPL34, TPM4, RPS4X, NUDT4, UBB, EIF4G3, CENPF
